Gene list: 24hr rotenone
Species: Rattus norvegicus
Database: Enrichr library TG GATES 2020
Set type: genes differentially expressed in rat or human cells and tissues after a compound
Resource: https://toxico.nibiohn.go.jp/english/

Genes (136):
- Ablim3 (actin binding LIM protein family, member 3)
- Acaca (acetyl-CoA carboxylase alpha)
- Acadsb (acyl-CoA dehydrogenase, short/branched chain)
- Acly (ATP citrate lyase)
- Acot2 (acyl-CoA thioesterase 2)
- Acot4 (acyl-CoA thioesterase 4)
- Acsm2 (acyl-CoA synthetase medium-chain family member 2)
- Adgrv1 (adhesion G protein-coupled receptor V1)
- Ahnak (AHNAK nucleoprotein)
- Aig1 (androgen-induced 1)
- Akap5 (A-kinase anchoring protein 5)
- Akr1c3 (aldo-keto reductase family 1, member C3)
- Aldh1a1 (aldehyde dehydrogenase 1 family, member A1)
- Aldh1a7 (aldehyde dehydrogenase family 1, subfamily A7)
- Aldh1b1 (aldehyde dehydrogenase 1 family, member B1)
- Anxa1 (annexin A1)
- Asns (asparagine synthetase (glutamine-hydrolyzing))
- Ca3 (carbonic anhydrase 3)
- Ccdc66 (coiled-coil domain containing 66)
- Ccl24 (C-C motif chemokine ligand 24)
- Ccnb1 (cyclin B1)
- Ccnd1 (cyclin D1)
- Cd163 (CD163 molecule)
- Cd200r1 (CD200 receptor 1)
- Cdc20 (cell division cycle 20)
- Cdh11 (cadherin 11)
- Cdh17 (cadherin 17)
- Cdk14 (cyclin-dependent kinase 14)
- Cenpf (centromere protein F)
- Cenpw (centromere protein W)
- Cited2 (Cbp/p300 interacting transactivator with ED-rich tail 2)
- Clmb (calcimembrin)
- Cmtm6 (CKLF-like MARVEL transmembrane domain containing 6)
- Coa5 (cytochrome C oxidase assembly factor 5)
- Comtd1 (catechol-O-methyltransferase domain containing 1)
- Cpt1a (carnitine palmitoyltransferase 1A)
- Crat (carnitine O-acetyltransferase)
- Crem (cAMP responsive element modulator)
- Csrp1 (cysteine and glycine-rich protein 1)
- Cxcl1 (C-X-C motif chemokine ligand 1)
- Cyp26b1 (cytochrome P450, family 26, subfamily b, polypeptide 1)
- Cyp4a3 (cytochrome P450, family 4, subfamily a, polypeptide 3)
- Ddc (dopa decarboxylase)
- Ddx52 (DExD-box helicase 52)
- Dnajb6 (DnaJ heat shock protein family (Hsp40) member B6)
- Dnase1l3 (deoxyribonuclease 1L3)
- Dpp7 (dipeptidylpeptidase 7)
- Dtl (denticleless E3 ubiquitin protein ligase adapter)
- Ech1 (enoyl-CoA hydratase 1)
- Eci1 (enoyl-CoA delta isomerase 1)
- Lbp (lipopolysaccharide binding protein)
- Eif4ebp3 (eukaryotic translation initiation factor 4E binding protein 3)
- Emsy (EMSY transcriptional repressor, BRCA2 interacting)
- Enc1 (ectodermal-neural cortex 1)
- Etv3 (ETS variant transcription factor 3)
- Fabp4 (fatty acid binding protein 4)
- Fabp5 (fatty acid binding protein 5)
- Fasn (fatty acid synthase)
- Flcn (folliculin)
- Foxa1 (forkhead box A1)
- Galk1 (galactokinase 1)
- Gas6 (growth arrest specific 6)
- Gde1 (glycerophosphodiester phosphodiesterase 1)
- Gdf15 (growth differentiation factor 15)
- Gmppb (GDP-mannose pyrophosphorylase B)
- Gng13 (G protein subunit gamma 13)
- Gpcpd1 (glycerophosphocholine phosphodiesterase 1)
- Gria3 (glutamate ionotropic receptor AMPA type subunit 3)
- Gucy1b2 (guanylate cyclase 1 soluble subunit beta 2)
- Hes6 (hes family bHLH transcription factor 6)
- Hsd17b2 (hydroxysteroid (17-beta) dehydrogenase 2)
- Hsd17b6 (hydroxysteroid (17-beta) dehydrogenase 6)
- Hsdl2 (hydroxysteroid dehydrogenase like 2)
- Ikbip (IKBKB interacting protein)
- Inhbe (inhibin subunit beta E)
- Irs3 (insulin receptor substrate 3)
- Itgae (integrin subunit alpha E)
- Kif20a (kinesin family member 20A)
- Krt19 (keratin 19)
- Krt79 (keratin 79)
- Lmcd1 (LIM and cysteine-rich domains 1)
- Lmo7 (LIM domain 7)
- LOC102549726 (uncharacterized LOC102549726)
- LOC102554026 (uncharacterized LOC102554026)
- LOC102557498
- LOC501038
- Lpl (lipoprotein lipase)
- Lrp3 (LDL receptor related protein 3)
- Ltbp4 (latent transforming growth factor beta binding protein 4)
- Mtmr7 (myotubularin related protein 7)
- Mup4l1 (major urinary protein 4 like 1)
- Nfe2 (nuclear factor, erythroid 2)
- Nrp2 (neuropilin 2)
- Nupr1 (nuclear protein 1, transcriptional regulator)
- Pelo (pelota mRNA surveillance and ribosome rescue factor)
- Pla2g12a (phospholipase A2, group XIIA)
- Pld1 (phospholipase D1)
- Pmepa1 (prostate transmembrane protein, androgen induced 1)
- Pmvk (phosphomevalonate kinase)
- Ppp1r3b (protein phosphatase 1, regulatory subunit 3B)
- Ppp2r1b (protein phosphatase 2 scaffold subunit A beta)
- Prss23 (serine protease 23)
- R3hdm2 (R3H domain containing 2)
- Rab30 (RAB30, member RAS oncogene family)
- Reck (reversion-inducing-cysteine-rich protein with kazal motifs)
- Rora (RAR-related orphan receptor A)
- Rprm (reprimo, TP53 dependent G2 arrest mediator homolog)
- S100a9 (S100 calcium binding protein A9)
- Scd (stearoyl-CoA desaturase)
- Sephs2 (selenophosphate synthetase 2)
- Serf1 (small EDRK-rich factor 1)
- Sik2 (salt-inducible kinase 2)
- Slc22a5 (solute carrier family 22 member 5)
- Slc38a3 (solute carrier family 38, member 3)
- Slc43a1 (solute carrier family 43 member 1)
- Slc4a4 (solute carrier family 4 member 4)
- Slc6a9 (solute carrier family 6 member 9)
- Slco1a6 (solute carrier organic anion transporter family, member 1a6)
- Sox4 (SRY-box transcription factor 4)
- Spc24 (SPC24 component of NDC80 kinetochore complex)
- Stac3 (SH3 and cysteine rich domain 3)
- Ston2 (stonin 2)
- Stx18 (syntaxin 18)
- Syf2 (SYF2 pre-mRNA-splicing factor)
- Synpo (synaptopodin)
- Timp3 (TIMP metallopeptidase inhibitor 3)
- Tnfrsf9 (TNF receptor superfamily member 9)
- Tom1l2 (target of myb1 like 2 membrane trafficking protein)
- Tomt (transmembrane O-methyltransferase)
- Trim59 (tripartite motif-containing 59)
- Tstd3 (thiosulfate sulfurtransferase like domain containing 3)
- Uap1l1 (UDP-N-acetylglucosamine pyrophosphorylase 1 like 1)
- Uba7 (ubiquitin-like modifier activating enzyme 7)
- Vangl1 (VANGL planar cell polarity protein 1)
- Vnn1 (vanin 1)
- Zscan5b (zinc finger and SCAN domain containing 5B)
